Organism: Homo sapiens
Source: Harmonizome dataset GEO Signatures of Differentially Expressed Genes for Gene Perturbations
Set type: gene perturbation
Association: gene-gene associations by differential expression of gene A following perturbation of gene B
Measurement: gene expression by microarray

Increased expression (188):
AGAP2, CELA2B, AHNAK, TFPI, CRABP2, EBNA1BP2, SERPINH1, SLC25A25, ABCA17P, CLVS2, PPP1R3C, LOC284379, GAGE6, CTB-174D11.1, OR51Q1, NAPSB, ZNF680, FAM228A, S100A4, ACTRT2, CAV1, IL17RD, OR2T29, PRTFDC1, ADAMTS8,
ADPRS, BRS3, LLGL2, SLC17A9, LINC00674, GOLGA6L1, F2RL2, GAGE2B, SUPT3H, GAB4, CEACAM16, KRT2, OR8D2, CYP19A1, ZKSCAN2, ANKRD30BL, CATSPERH, LIPA, ZRANB2-DT, GLO1, NOSTRIN, NUPR1, STK11IP, FREM1, EFS,
PLAC8, HACD1, SLC14A2, OOEP, OR2T34, FST, DAPK3, NOP56, EMCN, SYNE1, CACNA1I, NLRP2, VPREB1, ELOVL3, NFATC2IP, ISLR, SLC17A5, GJA1, LAMC3, RIBC1, SPANXA2, HSPB3, ZNF91, SYN1, NHS,
GAGE12J, LFNG, TIMM22, ASS1, DDIT4, CMKLR2, DHCR7, SCGB1D2, KLK8, TXNRD1, LCE2C, AGPAT5, LUM, CTSL, LENG9, FDFT1, NKX6-1, CASR, ZFP82, STMN3, HAPLN1, DNAH12, DNER, OR2H2, OR4C12,
AIMP1, TEAD2, RGS18, TSPAN11, CCDC62, BCR, CDR1-AS, GATA2, GSK3A, SRPX2, CCDC167, RPL19, SH2B3, SLC29A2, BDNF, FLRT1, LINC00607, A2M, CRIP2, IDO2, GPR27, LOC101059948, SNORD16, CCDC57, SLITRK3,
LIX1, CD86, CHD5, INTS10, LOC100130458, OPTN, P2RY10, RCCD1, PRX, KCTD20, RIPOR2, LINC00881, UVRAG, AHCYL1, GJA5, MFAP5, FBXO6, GPC5, SPANXC, UBXN11, DNAH10, MAP1S, VAMP2, SLC7A11, VN1R5,
STT3A, DNAJA4, PCM1, ENG, MLLT11, CYP2C8, TBC1D23, NR1H4, FAM124B, SERPINB7, FOLH1, NEIL2, ARHGEF10, XKR3, PIKFYVE, ERN2, PNLIPRP3, AKR1C3, PMFBP1, LMCD1, GLOD4, MS4A8, SELENOM, CYP4F11, LINC01498,
HYI-AS1, SLC1A3, PLEKHA7, OR5M1, ARSF, PPA1, SPANXD, PSMA8, THRSP, ZNF569, CPZ, QPRT, WDR3

Decreased expression (289):
MC1R, CHRNB1, NCF2, LOC102546299, AP1S1, HPCA, GEM, TXNIP, RHD, ALPL, FCRL2, CLDN15, FOXK1, KISS1, SUN1, MPC1L, FGL2, RABGAP1L, H2BC21, NCLN, EEF1AKMT1, LRWD1, SCARA3, NCAN, ZNF672,
PCOLCE, ZNF395, EIF2AK1, FLJ44635, PRR35, PDCD6, FBXO48, ST6GAL2, DNAH9, ZNF461, RBMY1B, PGBD4, IL2RB, LYPD1, GPR50, PLA2G4D, EIF4E, PCSK5, SEMA3C, AXIN2, TNP2, INTS9, DNMT3L, CFHR2, EBI3,
TSC22D4, TRIP6, UGT1A9, ZPBP, SLC6A3, KRT8, SLC12A9, LOC100288798, CRIM1, CLK2P1, DAW1, ARHGDIB, SIGLEC8, SEM1, USP17L5, ZBED2, PDE1C, FZD10, GFPT2, ARPC1A, CD68, CCL11, CDK6, ARGFXP2, SERPINE1,
SAMD10, TGM2, OBI1-AS1, VSTM1, SUSD4, TMEM238, H3C4, ELP3, ABCB1, SDHAF3, H4C12, CNNM1, ENOSF1, EVA1A, AQP8, GTPBP6, TRIM56, GNG11, POP7, PLN, SARAF, TGOLN2, RAC2, NGB, PHLDB2,
H2BC4, TLCD2, USP27X, H4C5, NEK9, LEPROTL1, MDGA1, TGS1, ARFIP2, CYP24A1, RPA3, CDCA7L, COPS6, AIFM3, ART4, GPR101, H3C10, PLD5, STXBP6, ENC1, CCL26, MYO1D, DPY19L2, MYLK3, ITPKA,
MUC5B, AADACL3, SPANXN4, GLMP, ADORA2B, H2BC5, BAIAP2L1, PBK, OR4A5, WHAMMP2, PPP1R1B, H2AC6, RARB, TTC21A, OR10K2, ADM, TMEM243, TINF2, KRT75, PDGFC, HFM1, THAP7, ARTN, KLF2, CD96,
CCN2, IL25, VAMP8, SEMA3A, LCP1, PITPNM2, CCDC25, LINC02078, NME4, HMBOX1, IAPP, MEPCE, RHOB, FDCSP, SRRM3, FSCN1, THOC1, H4C14, PXT1, EFNB3, H2AC18, ENOX2, CLDN1, H2BC6, LOC101927822,
MCUB, NPAS1, H1-2, SLC6A1, H2AC20, SERPINB1, LOC101927849, PACSIN1, OR2D3, PNP, ADAMTS6, CSF3, H2BC11, FOXA1, TM6SF2, UNC80, PI3, TSPAN13, BNIPL, LPXN, RPL10L, RBMY1E, ARHGAP28, DRC5, HMX3,
TGFBI, COL22A1, LINC00901, WNT8A, ZDHHC14, SLCO2A1, KRT34, EMILIN2, SYTL3, LOC100505715, PRAG1, GSDMD, COL4A1, ADNP, CYP1B1, F9, COL5A2, H4C3, CUL2, NAA38, SIX1, APBB1IP, ZNRF1, ZNF628, GNGT2,
GAS2L2, CCDC9B, ZFP30, ADD3-AS1, PLA2G4F, H2AJ, CYSLTR1, TAF9B, GLS2, AIMP2, H2BC12, NR5A1, GPR62, SLC27A2, H4C8, ATP6V0C, CFAP58, SLC30A3, FXYD4, ITPR3, TNFRSF14, PHYHD1, LINC01391, DCTN6, LTB,
PRKG2, GPM6B, PPP1R35, TACC1, ANXA10, ADTRP, CST9, DAGLB, POM121L12, HCFC1R1, LOC100506858, SRGN, EMX1, NPPB, OR2T6, TF, OTOS, TRRAP, CPXM1, WNT3A, IGFBP5, IL10, PKP3, KCNK15, C3AR1,
ARHGEF4, IRAK3, DMKN, SULT4A1, RAB38, EXTL3, C19orf33, RAD54L, ABCA13, VTCN1, B3GNT8, TAGAP, NUDT4, C2CD2L

Set: PRC_DEPLETION_GDS3532_96_human_U2OS cells
Study: GDS3532
Link: http://www.ncbi.nlm.nih.gov/geo/query/acc.cgi?acc=GDS3532
